Ror2 Revealed Module Non-Canonical GSE74383 2
Homo sapiens, Enrichr library RNAseq Automatic GEO Signatures Human

Study: GSE74383
Set type: genes differentially expressed between conditions of a GEO RNA-seq study

Up-regulated or higher (250):
ABHD14A-ACY1, AC007192.4, AC007325.3, AC010547.9, AC013268.3, AC023491.1, AC074019.2, AC083899.3, AC129492.1, ACP7, ACRV1, ACTG1P20, ADAMTSL2, ADORA2B, ANKRD12, ANKRD20A17P, ANKRD37, ANO1, AP003419.11, APOO, ARHGAP12, ARHGAP42P5, ARMC12, AS3MT, ATP5F1D,
ATP5F1EP2, AURKAIP1, BCL2L12, BEX5, BLOC1S2, BOLA2, BOLA3, BRI3BPP1, C11orf98, C1orf52, C1QTNF12, C4orf33, CACNA1I, CAPZA1, CATSPERZ, CCDC192, CCDC68, CD34, CEP290, CEP83, CFAP210, CFAP299, CH17-431G21.1, CHCHD1, CHD5,
CIBAR1P2, CLDN11, CLDND2, CLEC18C, CLPSL2, CLTB, CNOT7, COA6, COL19A1, COX16, CREM, CTAGE15, CTB-102L5.4, CTD-2574D22.6, CYP2D7, CYP2D8P, DARS1, DDX11L1, DGKB, DHRS2, DNAJB14, DPY19L2P1, DUSP2, DUXAP7, EEF1A1P24,
EIF2S2P3, EIF2S2P4, EIF5AL1, EIF5B, EMC6, ETFRF1, FAM171A1, FAM218A, FAM86B2, FAR2, FILIP1, FOXD4L5, FRG1CP, GAPDHP21, GAPDHP44, GAPDHP62, GARIN2, GDF1, GDF9, GEMIN6, GGCT, GGT1, GLO1, GLRA3, GLUD2,
GNRHR2P1, GOLGA4, GPM6A, GSDME, GTF2H2C_2, HES1, HIC1, HNRNPA1P4, HNRNPKP4, HOXB6, HPRT1, HSPA8P1, HTATSF1P2, ID1, ID3, IER5L, INHBA, KCNS2, KRT13, KRT18P58, KRT8P19, LACTB2, LANCL3, LILRA6, LILRB5,
LRRC70, MAB21L3, MALL, MED31, METTL18, MPHOSPH10, MROH7-TTC4, MRPL2, MRPL3, MRPL39, MRPS16, MTND2P28, MTND4LP30, MTND6P22, MUC5AC, MUC5B, NACA3P, NDUFB5, NDUFC2-KCTD14, NEDD8-MDP1, NET1, NPM1P25, ORC3, OXCT2, PAK1IP1,
PARP4P2, PCDHA12, PCDHB17P, PIGB, PIPSL, POMP, POP4, POT1, PPIG, PPP1R1C, PPP1R35, PPT2-EGFL8, PSG5, PSMC1, PSMG1, PTCD3, PTCHD1, PTPRH, PVALEF, RAB4B-EGLN2, RAD18, RAD51L3-RFFL, RFC3, RHOT1P2, RIN3,
RP1-292B18.1, RP11-1012A1.4, RP11-124L9.1, RP11-187C18.3, RP11-20O24.4, RP11-2I17.1, RP11-305M3.2, RP11-311P8.2, RP11-314A20.1, RP11-381O7.3, RP11-420K14.6, RP11-434D12.1, RP11-447L10.1, RP11-452D2.2, RP11-512M8.5, RP11-546B8.3, RP11-548H18.2, RP11-587D21.1, RP11-673C5.1, RP11-700P18.1, RP11-734J24.1, RP11-83M16.3, RP3-461F17.3, RP4-669L17.8, RP4-734P14.4,
RP5-1056L3.3, RP5-864K19.6, RPL14P1, RPL21P119, RPL4P2, RPL4P6, RPL7AP34, RPL7AP8, RPS10P2, RPSAP61, RWDD4, SASS6, SCOC, SEC61G, SENP3-EIF4A1, SERPINA1, SERPINE1, SH3GL1P1, SLC39A4, SMIM11B, SNRPB2, SPCS1, SPINK9, ST3GAL5, STIP1P3,
STMND1, STX11, TBC1D26, TC2N, TEX15, TFF1, TIMM21, TIMM50, TINAGL1, TLR6, TMED6, TMEM238, TNFRSF1A, TOMM5, TPT1P9, TRIP11, TRPM6, TSACC, TYW1B, UBE2F-SCLY, VGF, XKR5, XTBD1, ZMYM6, ZRSR2P1

Down-regulated or lower (250):
ABC14-864958H18.2, AC004951.5, AC006538.4, AC009950.1, AC010733.5, AC010980.2, AC011330.5, AC090498.1, AC092651.1, AC104843.3, AC113404.1, AC125232.1, ACACB, ADCY10P1, AF011889.5, AGXT, AK8, AKAP19, AL021546.6, AL031664.1, AL034550.1, AL513412.1, AP000687.1, AP3B2, AQP7,
ARID5B, ARMC7, ARSD, ASIC4, BHMT2, BOLL, BORCS7-ASMT, BRDT, C8orf88, CABP7, CACNA1A, CACNA1C, CALM2P2, CARD6, CASTOR3P, CATSPER2P1, CCDC144NL, CCNDBP1, CD101, CDH17, CDHR5, CDRT4, CH17-258A22.4, CHI3L1, CHRM5,
CIDEB, CLDN23, CLEC18B, CLLU1, COL4A4, CRB2, CTB-50L17.14, CTD-2012J19.1, CTD-2013N17.1, CTD-2132N18.3, CTD-2192J16.20, CTD-2270N23.1, CTD-2521M24.4, CTD-2623N2.3, CYP2B7P, CYP2F1, DDI2, DDN, DDX50P1, DENND10P1, DISP2, DLEC1, DNAH10, DNAJB13, DUSP13B,
DZIP1, ECM2, EIF4EBP3, FAM135A, FAM229B, FAM234B, FARP1, FHIP1A, FRS3, FTH1P7, GABRG3, GAPDHP73, GBP2, GLYATL1, GNRHR2, GOLGA2P11, GP2, GPR161, GRAMD1B, GRAMD4P3, GTF2IP4, GUSBP3, H2AC13, H2BC20P, HCLS1,
HCN1, HLA-DQB1, HLA-J, HMGB1P14, HMGB3P22, HRH2, HSD11B1L, IFI27L1, IQCN, ITGB1BP2, ITIH4, KCNC3, KCNJ15, KLHL6, KRT18P4, LCK, LGI1, LRGUK, LRRC37A5P, LSS, MACF1, MAP6, MARCKSL1P2, MEGF11, MSH5-SAPCD1,
MYH7B, MYO1D, MYO1G, NAP1L6P, NBPF12, NCMAP, NDST2, NOTO, NPAS3, NPIPB4, NPIPB9, NRBF2P5, NUTM2A, NWD1, OPTN, PAK3, PANO1, PARD3B, PARP10, PCDHA2, PCDHB19P, PEDS1-UBE2V1, PGS1, PHB1P6, PHYHD1,
PLAC8, PLCB2, PLEKHM3, PLSCR4, PRCD, PRDM12, PRELP, PTCH2, PTMAP5, RFX5, RNASE4, RNF180, RP1-241P17.4, RP11-1212A22.1, RP11-1212A22.4, RP11-1275J23.3, RP11-1319K7.1, RP11-134E15.2, RP11-15K19.2, RP11-160C18.2, RP11-195E2.2, RP11-38C17.1, RP11-403F21.4, RP11-458D21.5, RP11-460N11.2,
RP11-526A4.1, RP11-544M22.13, RP11-571M6.15, RP11-577H5.5, RP11-598P20.5, RP11-618P13.1, RP11-618P17.4, RP11-697E2.6, RP11-697N18.3, RP11-723O4.6, RP11-77K12.1, RP11-78H18.2, RP11-793H13.10, RP11-848G14.5, RP11-887P2.3, RP11-927P21.5, RP4-775C13.1, RP4-777O23.3, RP5-1049G16.4, RP5-827C21.1, RPL23AP97, RPL7P24, RPS15AP24, RPS4XP14, RPSAP49,
RSPH10B, RTL10, SCGB3A2, SCLY, SCN1A, SCN2B, SDK2, SEC14L5, SGK3, SHC2, SHF, SIAE, SLC16A6P1, SLC5A2, SLC6A6, SMIM11, SMPDL3B, SPATA1, SPATA31G1, SPATA6, SPDYE6, SPIB, SPIN2A, STK33, SUMO1P3,
SYCP3, SYK, TBPL2, TGFB1I1, TMEM132B, TMEM255B, TNFRSF9, TNR, TUBA1A, UGT1A3, UNC5CL, VSIG1, VWA3B, XXBAC-BPG246D15.9, ZBED6, ZDHHC11B, ZFP64, ZNF426, ZNF470, ZNF511-PRAP1, ZNF543, ZNF575, ZNF699, ZNF71, ZNF790
